Organism: Rattus norvegicus
Source: Enrichr library DrugMatrix
Set type: genes differentially expressed in rat or human cells and tissues after a compound
Resource: https://ntp.niehs.nih.gov/drugmatrix/

Up-regulated or higher (289):
Aadac, Abca8a, Abcb11, Acaa1b, Acaa2, Acadl, Acads, Acadvl, Acly, Acox2, Acsl1, Acsl4, Ahcy, Aifm1, Akr1c14, Akr1d1, Alas1, Amacr, Amfr, Aox1, Apoa1, Apoa5, Apoe, Arf5, Arl1,
Asgr2, Aspg, Tat, Atosa, Atp5mc1, Atp5mc2, Atp5pb, Avpr1a, Azgp1, Baat, Bcas2, Bet1, Bri3, Bsg, C4bpa, C5l1, C9h2orf69, Calm2, Camk1, Canx, Cavin3, Cbr4, Cd302, Cdc42ep4, Cdc50a,
Cdo1, Cebpa, Cela1, CES5, Cfap20, Cfi, Chka, Cisd1, Cldn3, Cmpk1, Col4a1, Commd6, Comt, Copb2, Copz1, Crem, Crot, Csad, Csrp1, Cstb, Ctsh, Cul3, Cyb5a, Cyp2a2, Cyp2c22,
Cyp2c6, Cyp3a23-3a1, Cyp51, Cyp7a1, Dars1, Dazap1, Ddc, Dhtkd1, Dnaja2, Uox, Dohh, Dpyd, Dstn, Ebpl, Echs1, Ednra, Eif2s1, Eif2s2, Eif4a1, Eif4e2, Emc2, Emc3, Enpp2, Ephx1, Ethe1,
Fabp1, Fads1, Fads2, Fasn, Fgb, Fmo3, Fmo5, Furin, Gamt, Gck, Gckr, Gdi2, Gfm1, Glyatl2, Gnpnat1, Grpel1, Gsta2, Gstt3, Guk1, Hacl1, Hadh, Hhex, Hint3, Hmgcr, Hmox1,
Hpn, Hsd17b2, Hspa5, Hspb8, Iah1, Itih4, Itm2c, Kdelr1, Khk, Klf9, Pnp, Kmt2b, Lamp1, Lhpp, LOC120101643, Lrp1, Lsr, Lurap1l, Macrod1, Mat1a, Me1, Mgat2, Mgst1, Mif, Mpc1,
Mrpl15, Mrpl16, Mrpl32, Mrpl9, Msmo1, Msrb2, Mtarc1, Mvd, Myh9, Napa, Naxe, Ndufa5, Ndufb8, Nifk, Ninj1, Nit2, Nme1, Nop9, Npc2, Nr1h4, Nr3c1, Nsdhl, Ntmt1, Nudt4, P4hb,
Pawr, Pdia4, Pdk1, Pebp1, Pecr, Pef1, Perp, Pfdn1, Pfdn5, Pfkfb1, Pgrmc1, Pklr, Plaat3, Plekhf1, Plg, Polg2, Pon1, Ppa1, Ppm1a, Ppp2r1b, Prdx1, Prodh2, Psma2, Psma5, Psmb10,
Psmb3, Psmb7, Puf60, Pxmp4, Rbis, Rcl1, Retreg1, Retsat, RGD1309362, RGD1565157, Rhoa, Rmdn3, Rnf139, Rnls, Rpl10, Rpl10a, Rpl39, Rps10, Rps17, Rps20, Rpsa, Rtcb, S100a16, Samm50, Sar1b,
Sc5d, Sccpdh, Scp2, Sdf2l1, Sdhd, Sds, Sec22b, Sec23b, Selenof, Selenop, Serpina3c, Serpina3m, Serpind1, Serping1, Sigmar1, Slc10a1, Slc25a10, Slc25a25, Slc27a2, Slc2a2, Slc37a4, Slc38a2, Slco2b1, Snx5, Srsf11,
Ssr2, Stap2, Stau1, Sub1, Suclg1, Sult1e1, Tars2, Tbca, Tceal8, Thnsl2, Timm10, Tmbim6, Tmed2, Tmem14c, Tmem205, Tob2, Tor1a, Tpm4, Trak2, Trappc6a, Tsc22d1, Tsku, Tspan12, Tst, Ttn,
Txn1, Txndc12, Ube2b, UGT1A6, Ugt2b15, Uqcrc2, Uso1, Vdac2, Vkorc1, Vps29, Wbp2, Wdr11, Yipf5, Zfp354a

Down-regulated or lower (311):
Mxd4, Lamtor1, Uqcrh, Polr2i, Thap3, Apoc1, Ran, Prkd3, Nedd8, Tm4sf4, Havcr1, Dusp7, Dcxr, Ephx2, Slc34a2, Slc6a13, Cpt1a, Rpl12, Nrep, Hectd1, Xpo7, Osbpl9, Serpina3n, Cox5a, Pabir1,
Tmem50a, Adi1, Fh, Osgin1, Banf1, Clpx, Mrpl30, Orm1, Fem1b, Vtn, Papss2, Tubb4b, Fbp1, Srd5a1, Ppp1r3c, Hao2, Rnf130, C2, Cmbl, HSD3B, Cd74, Dpys, Adora3, Ubqln1, Arhgef19,
Nlgn2, Fcgrt, Rpl32, Prelid1, Vdac3, Pck1, Insig2, Bola1, Sdcbp, Adamtsl4, Pacc1, Snx3, Dapk1, Map2k5, Icam1, Fth1, Kank1, Wdr83os, Pts, Clk4, Snrnp25, Adh1c, Cyp2c11, Slc22a18, Rpl21,
Spcs3, Gclm, Mrps5, C5h1orf210, Mtarc2, Clp1, Shfl, Ftcd, Ehhadh, Vps51, Ndufv2, Rnase4, Sts, Rps11, Lypla2, Popdc2, Dab2ip, Pgam1, Pold4, Dusp2, Msrb1, Ptpn11, Tarbp2, Ctsf, Eci3,
Atp5mf, Tmem176a, Ibsp, Spp2, Snrpel1, Akr7a3, Cdh17, Aadat, Kcna2, Upb1, LOC679725, Glul, Adtrp, Tmem150a, Dynlt3, Cth, Prph, Rbp1, Larp4b, Vegfa, Man1a1, Mrpl42, Zfand6, Isca2, Cyp1a2,
Ca3, Rpl23, Cxxc5, Sars1, Akap4, Atp1b1, Sorbs1, Apcs, Nptxr, Eif5b-ps1, As3mt, Itih3, Acox1, Fmo1, Park7, Id2, Ppcs, Tcp1, Son, Wfdc2, Sumo3, Dync1li2, Atp5mc3, Rab5if, Rb1,
Chchd3, Carhsp1, Txndc15, Tubb5, Ifrd1, Sparc, Tspan31, Inhbe, Ccl6, Gadd45a, Hp, Hal, Pemt, Urod, Cyp4f6, Ldha, Alad, Ap2m1, G0s2, Tagln2, Sdhb, Psma6, Stmn1, Txnip, Ndufb5,
Stt3b, Cops9, Rbbp7, Acy1, Ndufb7, Selenoi, Pttg1ip, Lrpprc, Ssna1, Timm13, F10, Mbl1, Gc, Col18a1, Rps3a, Cops6, Lman1, Stac3, Lcat, Dlc1, Hsd17b6, Thada, Babam2, Hspe1, Psmd11,
Abtb2, Phpt1, Sult1a1, Cxcl12, Sdf4, Ip6k1, Plk2, Tgoln2, C1h19orf12, Wbp1l, Smad5, Macroh2a1, Bckdhb, Cdc42, Ccdc47, Ndufb11, Rfc1, Tacr1, Prodh1, Proc, Alb, Sod1, Rpl29, Agxt2, Os9,
Plpp3, Eif5, Pigr, Cp, Ldhal1, Cyp3a18, RGD1565889, Cmc1, Gbe1, Ndufb10, Esd, Pitpnb, Aldh3a2, Btg2, Aldh6a1, Slc25a30, Etfb, Gars1, Phlda3, Sult2a1, Slc39a8, Mpst, Mrpl28, Eef1b2, Cdipt,
Emc10, C13h1orf115, Sert1, Rdh16, Cyp2e1, Depp1, Cisd3, Hrg, Dexi, Pah, Fcna, Cox7b, Bcap31, Slc22a1, Pkig, Jchain, Tpt1, Gnmt, Nomo1, Oaf, Apoa2, Ang, Fabp7, Creg1, Nfib,
G6pc1, Nfe2l2, Fbxo9, Bkgd, Gchfr, Diaph1, Nme2, Pon2, Gucy1b2, Snw1, Ces1c, SULT1C1, Ei24, Ivd, Fetub, Gys2, Pnrc1, Dusp11, Pxmp2, Flna, Kynu, Rps6, Slc22a7, Enpp3, Rps8,
Hspa8, Rps19, Zfp36l1, Pyroxd2, Haao, Slc39a4, Atp5f1a, Gda, Gstp1, Cops2, Ankrd13c

Set: Proglumide-1125 mg/kg in CMC-Rat-Liver-5d
